# UBE2Q2

Organism: Homo sapiens
Source: CM4AI KOLF21J CRISPRi Gene Perturbation Atlas, Harmonizome

Up-regulated genes (219):
ABCA4, ACER1, ADGRD1, ADGRE3, ADH1C, AKR1A1, ALPK2, ALS2CL, ANKRD55, ANKRD62, ARID1B, ARMC12, ATAD3A, ATOH8, B4GALNT1, BATF, BTK, C3orf85, C5orf47, C5orf58, CACNG1, CACNG3, CASP4, CBLIF, CD22,
CD53, CD86, CD8B, CEP15, CFAP144, CFAP184, CHIT1, CHSY3, CIBAR2, CIMIP7, CIST1, CLIP4, CLRN2, CMTM2, CNOT2, COL6A2, COPS3, CPLANE2, CPLX4, CRTAM, CSDC2, CSMD2, CXorf65, DAO, DDX6,
DHRS9, DNAH9, DNAJC24, DND1, DPP10, DRICH1, DUSP10, DUSP13B, DUSP26, EFCAB3, EIF4E, EN1, ERAP2, ERMN, ETAA1, FGR, FIBIN, FNDC3B, FOLR2, FPR2, FUT6, GAPDHS, GIP, GLYAT, GNG5B,
GREM1, GRID2, GRXCR2, GYS2, HEPACAM, HMGCLL1, HTR6, ICAM4, IL16, IRF5, IRGM, ISYNA1, IZUMO3, KCNE2, KIAA1217, KIF9, KLHDC1, KLK8, KNG1, KRT86, LCP2, LGI1, LIPH, LMX1A, LRP11,
LRRC46, LRRIQ4, LTF, LYVE1, MAFB, MARS2, MB, MC5R, MFAP2, MPO, MRPL15, MRPS26, MYO1A, MYOM3, NAT9, NDFIP2, NHLRC1, NOP14, NPIPB9, NPPB, NRM, OAS2, OPRK1, OR1L6, OR2B6,
OR51M1, OR56A5, ORM2, OTC, PADI1, PCDHGB3, PDHX, PGA5, PGAM4, PNLIPRP2, PNPLA6, POF1B, POU3F3, PPBP, PPP1R27, PRB4, PRDM13, PRELID2, PRELP, PRF1, PRG4, PROX2, PRRX1, PSG9, PTPRC,
PYROXD2, RNASE2, RNF24, RPS6KC1, RRAD, RTL5, SAMHD1, SCN2B, SERPINA12, SERPINE3, SFXN5, SGCA, SHISA7, SIAH3, SIX3, SLC1A4, SLC22A13, SLC22A7, SLC22A8, SLC23A3, SLC25A45, SLC39A12, SLC47A2, SLC6A2, SLC9C2,
SPACA5, SPACDR, SPANXC, SPATA2, SPDYE18, SPDYE2B, SPHKAP, SPMAP1, SPMIP10, SPMIP9, SPRN, ST6GALNAC1, STK36, TAF7L, TAT, TBATA, TBX22, TCAP, TEX15, TEX53, TGM6, THBD, TKTL1, TMEM229B, TMEM72,
TMIGD2, TMPRSS11A, TNFRSF13B, TOP2A, TRIML1, TTC17, UNC50, VWC2L, WDR64, WDR87, WNT8B, XCL1, ZIC4, ZNF436, ZNF562, ZNF704, ZNF737, ZNF774, ZP3
